Organism: Homo sapiens
Source: Enrichr library LINCS L1000 CRISPR KO Consensus Sigs
Set type: genes differentially expressed after knockdown, knockout, mutation or overexpression of the named gene
Resource: https://maayanlab.cloud/sigcom-lincs/#/Download

Up-regulated or higher (247):
A2M, ABCB6, ACAT2, ACSL4, ADAM9, ADARB1, ADGRL2, ADK, ADORA2B, AKR7A2, ANGPT1, ANPEP, ARNT2, ASF1A, ASNS, ASPH, ATF1, AURKB, BCAM, BCAT1, BDNF, BEX3, BIRC5, BNIP3, BTBD3,
BTG3, C1QA, CADM1, CAPZA2, CAV1, CBX3, CCNA2, CCND2, CCNF, CD320, CD40, CD9, CDKN3, CEBPA, CERK, CGRRF1, CHAC1, CHI3L1, CHN1, CIT, CKS1B, CNN3, COL1A2, COL2A1, COL3A1,
COL4A5, COL6A3, COLEC12, COMMD10, COMMD8, COMP, COPS4, CPB1, CPE, CRIM1, CRIP2, CRLF1, CTH, CXCL14, CXCL9, CYBRD1, DCK, DCUN1D4, DDR2, DEPDC1, DHCR7, DHRS11, DLGAP5, DLK1, DMD,
DNAJA3, DPYD, DTYMK, DUSP11, EFEMP1, EFHC2, EGLN3, EIF4E, EIF4G1, ELN, ENO1, ENPP2, FAM3C, FASN, FASTKD3, FBLN1, FBN2, FBXO3, FBXO5, FGFR3, FOXF1, FOXF2, FOXM1, FST, FSTL1,
GCG, GGH, GLO1, GLS, GNAS, GPC3, GSTM3, HADH, HDAC3, HILPDA, HINT1, HOPX, HOXB6, HPGD, HTRA1, ID1, IDO1, IL1R1, IMPA2, INSIG1, INSIG2, ITGAE, ITGB3BP, KIF20A, LAMC1,
LAPTM4B, LGR4, LIPA, LPL, LRIG1, LRRC17, LRRC40, LTBP1, LYPLA1, MAD2L1, MAT2B, MDFIC, MECOM, MED28, MEIS2, MFAP4, MMP2, NCAPD3, NDNF, NDP, NDUFB6, NFATC3, NINJ2, NPTX2, NR2F1,
NRP1, NSD2, NUSAP1, NXN, OIP5, P3H2, PAF1, PAFAH1B1, PAK1IP1, PCK1, PCOLCE2, PDCD10, PDGFC, PDGFD, PDGFRA, PER3, PKM, PLAGL2, PLAT, PLD3, PLPP3, PLS3, POLE2, PPM1B, PPP1R3C,
PRDX2, PRELID3B, PRKAR2B, PRKD3, PSAT1, PSMD10, PTN, RAB28, RAD51AP1, RANBP1, RBX1, RCN2, RERE, RNASE1, RP2, RPA3, RTN2, RXRA, S100A2, S100A4, SCD, SDC2, SEC23A, SERPINI1, SFN,
SI, SKP1, SLBP, SLC2A4RG, SLC37A4, SLC7A1, SLIT2, SMAD1, SNRPB, SOCS5, SPRED2, SPRY1, SPRY2, SPTSSA, SREBF1, SSBP2, SST, STAT3, SUB1, SUMO3, TARDBP, TCEAL9, TCF21, TENT4A, TEX30,
TFAP2A, THAP12, TIMM22, TIMP3, TK1, TMED7, TMEM106C, TMEM126B, TMEM14A, TMEM165, TMSB15A, TMX1, TRMT5, TSPAN12, TSPAN7, TXNDC9, UBE2E3, USP1, VBP1, VPS72, WLS, ZEB1

Down-regulated or lower (245):
ABAT, ADA, ADAMTS1, ADD3, AKAP12, AKIRIN1, ALCAM, ALDH1A1, AMACR, ANO1, APOL2, APOLD1, BAZ2B, BCAS1, BHLHE41, BIK, BLNK, BTG1, BTG2, CAPN3, CCL5, CD37, CD55, CD79A, CD93,
CDKN1A, CEMIP, CERS6, CFB, CHI3L2, CHMP2A, CLDN7, CLEC11A, COBL, CORO1A, COX7A1, CRIP1, CRK, CRYAB, CSGALNACT1, CST1, CSTA, CTSS, CX3CR1, CXCL1, CXCL2, CXCL3, CXCL5, CXCL8, CYBA,
CYBB, DDB2, DEFB1, DHRS7, DNAJB1, ECM1, EGR1, EIF2S3, EIF4B, EIF5A, ETFB, F5, FA2H, FGB, FIS1, FKBP11, FOSB, FOSL2, FPR1, FXR1, FYB1, GABRP, GPRC5B, GREM1, GSTK1,
HERC6, HIGD2A, HLA-DRB1, HMGCS1, HMOX1, HOMER3, HSPA1A, HSPA6, HSPB1, HSPB8, HSPH1, IFI27, IFI6, IFIH1, IFIT3, IL1B, IL32, INHBA, INPP4B, INSR, IPO13, IQCK, IRF7, IRF9, IRS2,
ISG15, ISG20, KCNJ15, KCNJ16, KDSR, KLF2, KLF6, KLHL24, KLK10, KLK11, KLK6, KLRK1, KRT14, KRT7, KYNU, LAMC2, LAMP3, LAT2, LCK, LCN2, LETMD1, LILRA2, LIPG, LMCD1, LONP2,
LTF, LXN, MAFB, MAPKAPK2, METRN, MICAL1, MMP1, MMP3, MMP7, MNDA, MSMB, MT1X, MUC5B, MVP, MX1, MYCL, NCF2, NDRG2, NEBL, NKG7, NPIPB3, NRCAM, NRN1, NT5E, OAS1,
OAS2, OAS3, OGA, OPHN1, PAN2, PARP12, PCBD1, PDZK1IP1, PEBP1, PHLDA2, PI3, PIK3IP1, PLAUR, PMAIP1, PMP2, POLD4, POU2AF1, PRKCQ, PROM1, PSAP, PSMB8, PSMB9, PTPRE, QPCT, RAB29,
RARRES1, RELB, RETREG1, RHOB, RNASET2, RNF128, RPS27L, S100A12, S100A7, S100A8, S100A9, SAMD9, SAT1, SCD5, SELL, SERINC5, SERPINA1, SERPINA3, SERPINB2, SERPINB5, SERPINB9, SFRP4, SHTN1, SLC12A2, SLC1A1,
SLC25A37, SLC5A6, SLC6A14, SMAD2, SOX10, SPOCK1, SPR, STAT1, STC1, TAF10, TAP1, TBC1D4, TCF7, TCN1, TDRD7, TF, TFF1, TFPI2, TGFA, THBS2, THEMIS2, TIPARP, TM9SF3, TNFAIP3, TNFRSF10B,
TNFSF13, TPD52L1, TRIM16, TRIM22, TUBB2A, UBE2L6, VCAN, WDR7, YPEL5, ZBTB38, ZC3H12A, ZFP36, ZKSCAN1, ZMAT3, ZNF160, ZNF318, ZNF430, ZNF652, ZNF721, ZNF91

Set: OXTR
